# Striatum RNA M1 Module (Turquoise) PMID26900923

Organism: Mus musculus
Source: Enrichr library HDSigDB Mouse 2021
Set type: gene signatures collected for Huntington's disease research
Resource: https://www.hdinhd.org/

Genes (203):
Gls Ctnnb1 Lgr4 Csl Mob4 Tm9sf3 Sestd1 Ugcg Pdcl Rab6a Actr10 Reps2 Dync1li1 Leprotl1 Snx6 Napb Gdpd1 Tmem33 Pex13 Got1 Ube2v2 Hbs1l Ccdc25 Plaa Anxa6
Dstn Idh3a Lrpprc Gtf2b Dld Slc25a12 Arcn1 Cul4a Sprn Copb2 Rnmt Cab39 Rhot1 Kif2a Vps41 Sec62 Ndp Rit2 Cul1 Gfm1 Dnm1l Dlat Wdr12 Tapt1 Abcd2
Ccdc127 Cops3 Uso1 Trappc2b Ltv1 Insig2 Rab23 Ufm1 Fyn Pdha1 Dr1 Bmerb1 Eif2ak1 App Maea Sgpp1 Tmem150c Tmem126b Homez Pdzd8 Mmgt1 Pdhx Mrrf Acbd5 Slc30a9
Ola1 Atp11c Mff Gart Asns Acsl4 Eif4g2 Map2k4 Nap1l2 Tfg Ctnna2 Rtn3 Psmd12 Mtmr7 Ptdss1 Anapc2 Mastl Asb8 Polr2m Hspa9 Smap1 Clcn3 Hif1a Fbxo45 Usp14
Pafah1b2 Trap1 Psmd2 Ipo5 Cdh10 Idnk Prkaa2 Lrp11 Yars2 Sec23a Reep5 Slc41a2 Napg Rdh11 Rab11a Uap1 Sms Ndufs1 Ube2e1 Mphosph10 Fundc1 Ehd3 Sdha Wdr37 Armcx1
Serinc1 Cdc50a Uqcc1 Sucla2 Rnf128 Nemf Scoc Esf1 Ccnc Manea Zdhhc3 Srpk2 Cse1l Tmed5 Pgam5 Ube2n Sugt1 Atg4b Tmem177 Tpp2 Ndfip1 Impa1 Cptp Immt Prnp
Wdr82 Ube2e3 Psmc6 Pnpla8 Paip1 Slc25a46 Nceh1 Pde4d Gabra1 Pkp2 Tfcp2 Strap Psmd1 Lrfn5 Tmx3 Vma21 Usp45 Cct8 Dnajc12 Tigar Nol11 Rnf11 Hnrnpa3 Txnl1 Tax1bp1
Aar2 Chp1 Tox3 Cab39l Nxt2 Nudcd1 Csde1 Stam Rab18 Mtmr6 Senp5 Tnfrsf21 Calu Smad2 Tmem169 Atad1 Slc35a5 Ddx1 Mapk8 Ddx25 Cacul1 Cert1 Rragb Rnf14 Cops2
Ppp2r3c Uba3 Chic1

Study: PMID:26900923
